Set: BRD-K37150847_methyl (3-phenyl-1H-indazol-1-yl)acetate BRD-K37150847_MCF7_6.0_h_10.0_um
Species: Homo sapiens
Database: Harmonizome dataset LINCS L1000 CMAP Signatures of Differentially Expressed Genes for Small Molecules
Set type: small molecule perturbation
Association: gene-small molecule associations by differential expression of gene following small molecule perturbation
Measurement: gene expression by L1000 assay

Increased expression (49):
- GUCY1A1 (guanylate cyclase 1 soluble subunit alpha 1)
- SPAG4 (sperm associated antigen 4)
- FGG (fibrinogen gamma chain)
- SFTPA2 (surfactant protein A2)
- CPM (carboxypeptidase M)
- ATP1B1 (ATPase Na+/K+ transporting subunit beta 1)
- RGS2 (regulator of G protein signaling 2)
- SFTPB (surfactant protein B)
- MTSS1 (MTSS I-BAR domain containing 1)
- PCP4 (Purkinje cell protein 4)
- LAMP3 (lysosome associated membrane protein 3)
- BTBD3 (BTB domain containing 3)
- BHLHE41 (basic helix-loop-helix family member e41)
- ANO1 (anoctamin 1)
- NEFL (neurofilament light chain)
- IFI16 (interferon gamma inducible protein 16)
- HBB (hemoglobin subunit beta)
- PTGIS (prostaglandin I2 synthase)
- ALOX5 (arachidonate 5-lipoxygenase)
- COL1A2 (collagen type I alpha 2 chain)
- CEACAM6 (CEA cell adhesion molecule 6)
- MET (MET proto-oncogene, receptor tyrosine kinase)
- UCHL1 (ubiquitin C-terminal hydrolase L1)
- TSPAN8 (tetraspanin 8)
- APOBEC3G (apolipoprotein B mRNA editing enzyme catalytic subunit 3G)
- CCR2 (C-C motif chemokine receptor 2)
- PLAAT4 (phospholipase A and acyltransferase 4)
- VSIG4 (V-set and immunoglobulin domain containing 4)
- MUC5B (mucin 5B, oligomeric mucus/gel-forming)
- CHI3L1 (chitinase 3 like 1)
- PLA1A (phospholipase A1 member A)
- GLUL (glutamate-ammonia ligase)
- TLR2 (toll like receptor 2)
- CDC42EP3 (CDC42 effector protein 3)
- CLEC2B (C-type lectin domain family 2 member B)
- TTC3 (tetratricopeptide repeat domain 3)
- C2CD2 (C2 calcium dependent domain containing 2)
- HS3ST1 (heparan sulfate-glucosamine 3-sulfotransferase 1)
- ADRB2 (adrenoceptor beta 2)
- 1060P11.3
- CP (ceruloplasmin)
- TSPAN5 (tetraspanin 5)
- CHST2 (carbohydrate sulfotransferase 2)
- LDHB (lactate dehydrogenase B)
- CCR5 (C-C motif chemokine receptor 5)
- NDP (norrin cystine knot growth factor NDP)
- GBP2 (guanylate binding protein 2)
- IGKV4-1 (immunoglobulin kappa variable 4-1)
- ABCC4 (ATP binding cassette subfamily C member 4 (PEL blood group))

Decreased expression (30):
- COG2 (component of oligomeric golgi complex 2)
- CDCA4 (cell division cycle associated 4)
- PALLD (palladin, cytoskeletal associated protein)
- TUBB6 (tubulin beta 6 class V)
- PWP1 (PWP1 homolog, endonuclein)
- ELF1 (E74 like ETS transcription factor 1)
- FBXL12 (F-box and leucine rich repeat protein 12)
- CLTB (clathrin light chain B)
- LGALS1 (galectin 1)
- TCN1 (transcobalamin 1)
- SNRPD1 (small nuclear ribonucleoprotein D1 polypeptide)
- ZMYM2 (zinc finger MYM-type containing 2)
- BID (BH3 interacting domain death agonist)
- CDH1 (cadherin 1)
- PRG2 (proteoglycan 2, pro eosinophil major basic protein)
- HNRNPD (heterogeneous nuclear ribonucleoprotein D)
- OLFM4 (olfactomedin 4)
- CYB561 (cytochrome b561)
- CALR (calreticulin)
- IGF2BP3 (insulin like growth factor 2 mRNA binding protein 3)
- BCAS3 (BCAS3 microtubule associated cell migration factor)
- NOL3 (nucleolar protein 3)
- VEGFA (vascular endothelial growth factor A)
- FABP5 (fatty acid binding protein 5)
- VPS28 (VPS28 subunit of ESCRT-I)
- GALNT6 (polypeptide N-acetylgalactosaminyltransferase 6)
- KRT6B (keratin 6B)
- PYCARD (PYD and CARD domain containing)
- CCDC86 (coiled-coil domain containing 86)
- CHGB (chromogranin B)
